E2F1
Homo sapiens, Harmonizome dataset LINCS L1000 CMAP CRISPR Knockout Consensus Signatures

E2F transcription factor 1. The protein encoded by this gene is a member of the E2F family of transcription factors. The E2F family plays a crucial role in the control of cell cycle and action of tumor suppressor proteins and is also a target of the transforming proteins of small DNA tumor viruses. The E2F proteins contain several evolutionally conserved domains found in most members of the family. These domains include a DNA binding domain, a dimerization domain which determines interaction with the differentiation regulated transcription factor proteins (DP), a transactivation domain enriched in acidic amino acids, and a tumor suppressor protein association domain which is embedded within the transactivation domain. This protein and another 2 members, E2F2 and E2F3, have an additional cyclin binding domain. This protein binds preferentially to retinoblastoma protein pRB in a cell-cycle dependent manner. It can mediate both cell proliferation and p53-dependent/independent apoptosis. [provided by RefSeq, Jul 2008] (NCBI Entrez Gene Database, 1869)

Link: https://ncbi.nlm.nih.gov/gene/1869
Set type: gene perturbation
Association: gene-gene associations by differential expression of gene A following perturbation of gene B
Measurement: gene expression by L1000 assay

Increased expression (244):
DEFB1, PLK1, LYZ, CA2, MGLL, TFF1, LSM5, SLPI, RGCC, AGR2, PIP, CES1, APOD, IKZF1, ALOX5AP, MGP, FOLR1, TXNDC9, PCNA, BST2, S100A9, FRS2, MAOA, LGALS3BP, ANXA3,
CFI, RND3, CHP1, SLC6A14, PBX1, CFD, CRYAB, TFF3, ATP8B1, IGFBP2, VSNL1, PEG10, GPX2, ATP1A2, PFKFB3, SERPINF1, TGFBR3, SPON2, TLR4, RPS4Y1, KLK10, PACSIN3, EIF5A, MOXD1, TCN1,
TUBA4A, PHLDA1, S100A12, IGFBP6, CITED2, RARRES2, LITAF, KCND3, NPM3, BPIFA1, MFAP4, NTS, AQP3, CSRP2, KLK11, C4BPA, RBMS1, DES, ACOX2, GNA14, PXDN, KRT19, CLDN10, TESC, KLK8,
F3, MYBPC1, CYP4B1, GPNMB, ALDH3A1, AQP1, KLF6, JPT1, PCP4, CACNA2D2, GABRE, CEBPA, GATM, ID1, NFIB, RAB11FIP2, KBTBD11, HMGB3, GPX3, TFRC, SLC5A6, XPO7, PMM2, SPRR3, S100A11,
FGFR1, CEACAM5, PRDX2, EPS8L2, ABLIM1, LPCAT1, ZNF160, ADGRL2, OLR1, PDZK1IP1, PDZD2, NR2F2, THYN1, CADM1, CDA, HCLS1, SOWAHC, FNDC3B, BMP2, RNASET2, TNFSF10, IFITM1, CLU, MINDY1, IGF1,
RET, DHRS3, CXCL12, AGT, ZNF185, MYH11, PRKCB, SPATS2L, KLF7, NUSAP1, PLK2, SELENOP, LAMP3, C1R, P3H2, OXA1L, ABHD2, ADM, SLC4A1, FLRT3, BSG, TFPI2, MAB21L1, DLG5, CNTN1,
LRP4, SCEL, SELENBP1, ZBED2, NNMT, AMOTL2, SDC1, ALDH1A1, TFAP2C, CAV2, FA2H, MCL1, FGFBP1, CRABP2, MX1, NAB1, DIXDC1, MX2, MARCKSL1, MBOAT7, GAREM1, ARHGEF40, ARID4A, TAGLN, BBOX1,
KRT7, KRT8, CALCA, RAB11FIP1, CDCA4, SETBP1, STOM, NEAT1, RREB1, SGCE, UCP2, INHBB, CFB, KRT18, DHRS9, CXCL5, PTHLH, PTP4A2, IFI6, CPS1, RPS17, ARHGDIB, NES, MB, MKNK2,
DPYSL2, CDH6, IVNS1ABP, CPD, HLA-DQA1, DPT, LIMCH1, SLC6A3, FBXW12, CTSG, RTN3, HBB, NOTCH2NLA, GOLGA8H, OPHN1, LBH, PCSK1, CHGB, PIM1, CD4, CDC42, MT1E, THBS4, CYP1A2, LPAR1,
CUX2, SERPINB2, ADH1B, HOMER3, ABCA8, AKAP7, CD3D, EXT1, DSTN, ACD, IRS1, EMX2, SCNN1A, EZR, AGTPBP1, SKP2, ARHGAP6, HYAL1, CAPN6

Decreased expression (227):
MEF2C, COL11A1, DNAJA3, H1-2, STEAP1, IARS2, PRR7, TIMP3, CCL19, H2AC6, LOX, H2BC5, EGR1, KRT16, PI3, MMP9, DEGS1, ATF3, BTG3, KLK7, ZNF395, ARNT2, S100A7, RCAN1, STC2,
ADAMDEC1, MXI1, CD69, CD52, CTSK, SCGB1D2, ATP6V1C1, SCGB2A1, S100A2, PCK1, CD48, NVL, E2F2, ENPP1, ITGA6, LOXL1, SLC39A14, KRT17, AMDHD2, VCAM1, LAPTM4B, GRB7, NPR3, KRT14, SRPX,
GADD45A, FZD6, CLGN, COL6A3, HMGCS2, MMP11, PFKP, CD8A, PLEKHF2, KLF2, SCRG1, CXCL13, KLK5, ENC1, SCGB2A2, NID2, PRSS21, PRUNE2, TMEM158, LXN, AKR1C3, TUBA1A, CSRP3, FABP4, CXCL10,
OPN3, MMP1, RAP2A, WDR26, GBE1, KRT81, IRF1, ZBTB18, MYH2, CDKN2A, TMEM38B, HOXD3, MLPH, PRKACB, SOX9, SLC2A5, VIM, MCTP1, TRPV2, SYNE3, CYP1B1, ABHD4, SVIL, MICAL2, THAP12,
RABGAP1L, PLN, CGRRF1, PRKAR2B, FEZ2, SERPINB8, DAXX, CD34, CTNNAL1, H2BC12, TOM1L1, LMBRD1, KLF4, XPNPEP1, CRISP3, MET, CCNG2, H1-10, UAP1, CD44, MAD2L1, MOK, LRRC1, SIDT2, CD59,
RC3H2, ARL6IP5, CCDC92, FAM30A, MLF1, DNAJB9, PDLIM3, FAM162A, ANKRD12, PLA2G7, SCN3A, TSPAN7, ARPP19, LDOC1, CD300A, CTSV, MPPED2, CLDN3, ADIRF, MYOT, PIK3R1, NT5E, MAP1LC3B, TNFSF4, COCH,
LRRC17, SLC38A1, TSPYL5, LYPD1, LGALS2, TM4SF1, PPP3CA, ANXA4, EMP1, SLCO4A1, KIFAP3, SARS1, DNAJC15, TOGARAM1, EFNB2, RDH11, TSPAN8, RORA, CD9, ABCG1, COMP, F12, CIAO3, GZMA, COL10A1,
NRGN, CTBP2, CLIC5, AKAP9, SAR1B, NRN1, BCL2A1, BAMBI, CLEC2B, GZMK, CX3CL1, GSTM3, PTP4A1, ATP6V1A, GRAMD2B, ATP6V1B1, AP1S2, CREB3L2, LEPROT, TMEM106B, PARM1, CCNG1, SLC25A46, SAT1, FMO1,
ECI2, P4HA1, NSL1, KLK3, MSMB, TIPRL, SNHG32, KRT5, TNS3, ITM2C, MMP12, NR1D2, STK10, NR1H3, C21orf91, PITX3, CPE, SNX13, SHC1, PEA15, KLK2, PMAIP1, PIR, CCL5, VTCN1,
KLHL41, MMRN1
